Organism: Homo sapiens
Source: Enrichr library LINCS L1000 Chem Pert
Set type: genes differentially expressed after treatment with a drug or compound
Resource: https://clue.io/

Up-regulated or higher (76):
ZZEF1, NBR1, MT1G, ZNF84, OGT, ADH5, ARL6IP1, PRY, KCND2, APOOL, RFX1, RPL18, MAP2K2, KDM4A, ZNF93, CALCRL, SIGLEC8, ITCH, APOE, DEFB1, ADCY9, FAM131B, PLXNA1, ECEL1, MEIS3P1,
MTMR7, PGAM1, POLR1HASP, PRRC2C, IGF2R, NR2F6, EIF1AX, ZNF839, IGFALS, CRYGC, BCKDHB, ADCK2, LAX1, TANK, KAT7, DPT, IGFBP1, PTK2B, KHDRBS3, EPHX2, ZP2, ZNRF4, RARB, RASL10A, ITGB3,
DYNLT3, WWC2, CCR9, TCP10L3, ZNF232, NR0B1, C2CD5, KRT5, CRYGB, GNAT1, ZZZ3, KLHL26, CDK10, ZKSCAN4, WWOX, TRIM13, IFNAR1, ABI2, KCNQ1, GRM1, CEP76, AMDHD2, STK17A, KAT8, NUCB2,
NCR3

Down-regulated or lower (33):
AP2B1 ARMC6 ARRB2 ASAP3 ATG3 ATP2A3 BABAM2 C11orf71 CACNB1 CALR CAT CCDC59 CLEC10A CNOT1 CNPPD1 CRISP3 CRK DSG2 DTNA DYRK2 ENTPD4 FOXG1 HAVCR1 HCG4 HSPB7
NOP14-AS1 PRCP PTPRF RAI14 RPL39L SPDL1 STAC TERF2IP

Set: CPC002 HA1E 6H-fccp-10.0
